Organism: Mus musculus
Source: Enrichr library RummaGEO DrugPerturbations 2025
Set type: genes differentially expressed after treatment with a drug or compound
Resource: https://rummageo.com/

Up-regulated or higher (1440):
4833439L19Rik, Aadat, Aamp, Abat, Abca13, Abcd3, Abhd14b, Abhd17b, Abhd17c, Abhd2, Abracl, Acad11, Acad9, Acadm, Acadsb, Acat1, Ace, Ace2, Ackr3, Acmsd, Aco1, Aco2, Acot9, Acsf3, Acsm3,
Acss1, Actg1, Actr10, Actr2, Actr3, Acvr1b, Acvr2b, Acy3, Acyp2, Adam10, Adam9, Adap1, Adgrg4, Adhfe1, Adm2, Adss2, Aebp2, Afap1l1, Aftph, Aga, Agpat3, Agpat5, Agps, Ahcyl1, Ahcyl2,
Aif1l, Ak4, Akap10, Akr1a1, Akr7a5, Aktip, Aldh5a1, Aldh6a1, Alg10, Alkbh5, Amn, Amz2, Angpt1, Ankib1, Ankmy2, Ankrd13c, Ankrd33b, Ankrd42, Ankrd52, Ankrd65, Ano3, Anp32e, Anxa11, Anxa7, Dao,
Ap1ar, Ap1b1, Ap1g1, Ap1m2, Apln, Apmap, Apoo, App, Aqp1, Aqp11, Aqp2, Aqp3, Aqp6, Arcn1, Arf4, Arfgef1, Arfgef2, Arhgap1, Arhgap18, Arhgap10, Arhgap24, Arhgap32, Arhgef16, Arhgef38, Arl3,
Arl6ip1, Arl8b, Armh4, Arpin, Arsb, Asah1, Asah2, Asb11, Asb15, Asb9, Asph, Atad1, Atf6, Atg12, Atg4b, Atp10b, Atp11a, Atp13a3, Atp1a1, Atp1b1, Atp2a2, Atp2b1, Atp2c1, Atp5f1a, Atp5f1b,
Atp5f1c, Atp5f1d, Atp5if1, Atp5mc3, Atp5pb, Atp6ap1, Atp6v0a4, Atp6v0c, Atp6v1a, Atp6v1b1, Atp6v1c1, Atp6v1c2, Atp6v1d, Atp6v1e1, Atp6v1g3, Atpaf1, Atrnl1, Atxn1l, Atxn7, Atxn7l3b, AU040320, Azin1, B3galt5, B4galnt3, B4galt5,
Baiap2l2, Bbs1, Bcap29, Bcas2, Bcl2l2, Bdh2, Bend5, Blmh, Blnk, Bmp6, Bnc2, Bpgm, Bphl, Bpnt1, Braf, Bsg, Bsnd, Btbd9, Btf3, C1galt1c1, C1qtnf3, C1qtnf4, Ca12, Ca2, Cab39l,
Cabcoco1, Cables1, Cachd1, Cadps2, Calb1, Calm3, Cand1, Canx, Caprin1, Card14, Carnmt1, Casp6, Casr, Cav2, Cbx5, Ccdc170, Ccdc27, Ccdc47, Ccdc6, Ccdc90b, Ccnd3, Ccng1, Ccni, Ccnt1, Ccpg1,
Ccser1, Ccser2, Cct4, Cct5, Cct6a, Cd164, Cd164l2, Cd63, Cda, Cdc23, Cdc42bpg, Cdc42se1, Cdcp1, Cdh16, Cdhr2, Cdipt, Cds1, Cdyl, Celf1, Cep170b, Cers5, Cers6, Cetn2, Cfap70, Cftr,
Cgnl1, Chmp3, Chmp5, Chmp6, Chpt1, Chst7, Chtf8, Cisd1, Cisd2, Clba1, Clcn3, Clcn5, Cldn10, Cldn12, Cldn16, Cldn2, Cldn4, Cldn7, Cldn8, Clic1, Clic4, Clic5, Clint1, Cln5, Cln6,
Clptm1, Clrn3, Cltrn, Cmip, Cmpk1, Cmtm4, Cndp1, Cndp2, Cnih1, Cnih4, Cnksr1, Cnn3, Cnot6l, Cntd1, Coasy, Cobll1, Cog6, Col4a3, Col4a4, Commd10, Commd8, Copb2, Coprs, Coq10b, Coq4,
Coq9, Cox4i1, Cox5a, Cox7b, Cox8a, Coxfa4, Cpeb4, Cpne4, Cpped1, Cpsf2, Cpt1a, Crbn, Cript, Crk, Crocc, Crppa, Cryl1, Cryz, Cs, Csnk1a1, Cstb, Ctbp1, Ctbs, Ctnna1, Ctnnb1,
Ctnnd1, Ctsf, Cttn, Cubn, Cul3, Cul5, Cux1, Cwh43, Cx3cl1, Cxxc5, Cyb561d2, Cyb5b, Cyc1, Cyp19a1, Cyp4b1, Cyp51, Cys1, Cystm1, D5Ertd579e, D630045J12Rik, Dab2, Dad1, Dars1, Dbt, Dcbld1,
Ddah1, Ddb1, Ddn, Ddo, Ddx17, Ddx21, Ddx24, Ddx5, Ddx6, DEFB116, Degs1, Degs2, Dek, Dele1, Dennd11, Dgcr2, Dgkh, Dglucy, Dhcr24, Dhrs1, Dhx15, Dhx29, Dhx40, Dlat, Dlec1,
Dleu7, Dlg5, Dmtn, Dmxl1, Dnaaf4, Dnaaf9, Dnah3, Dnaja2, Dnajc10, Dnajc12, Dnajc13, Dnajc21, Dpep1, Dph6, Dr1, Dstn, Dstyk, Dusp4, Dynll2, DYNLT2, Dzip1l, E2f5, E2f6, Edem3, Eef1akmt2,
Efna4, Egf, Egln1, Ehd1, Eif1ax, EIF2S3, Eif3e, Eif4e, Eif4g2, Eif4h, Elovl7, Emc2, Emc3, Emc7, Emx1, Emx2, Enpep, Enpp1, Enpp2, Enpp5, Enpp6, Entpd5, Hlf, Epc2, Epn3,
Erbb2, Erich2, Erich4, Erich6b, Erlec1, Erlin1, Erlin2, Esd, Esm1, Espn, Etf1, Etv1, Evc, Evc2, Exoc3, Exoc6, Ezr, F11r, Fads3, Faf1, Fam107b, Fam13a, Fam151a, Fam168b, Fam20b,
Fam8a1, Fam98a, Fancd2os, Far1, Fbh1, Fbp1, Fbxl17, Fbxo10, Fbxo25, Fbxo40, Fbxw11, Fermt1, Fgf1, Fhod3, Fis1, Fkbp3, Fkbp9, Fkrp, Flrt1, Flvcr1, Fmn1, Fmo1, Fmr1, Fnbp1l, Folh1,
Folr1, Foxd1, Foxi1, Foxj3, Fras1, Fto, Fuca2, Fundc1, Fundc2, Fus, Fut8, Fut9, Fxyd2, Fxyd4, Fzd1, Fzr1, G3bp1, Gabarapl1, Gabpa, Gabpb2, Gak, Gal3st1, Galc, Galk2, Galns,
Galnt1, Galnt11, Galnt14, Galnt18, Galnt2, Galnt3, Gas2, Gas6, Gata5, Gatd3a, Gcnt1, Gfm1, Gfpt1, Gga2, Ghitm, Ghrl, Ginm1, Gipc1, Gipc2, Gja5, Gkap1, Glb1, Glb1l, Glb1l2, Glg1,
Glis1, Glis2, Glis3, Glod5, Gls, Gm2a, Gng12, Gnl3l, Gnpda1, Gnptab, Gns, Golph3, Gopc, Gpc4, Gpd1l, Gpm6a, Gpr107, Gpr137b, Gpr155, Gprc5c, Gpx3, Grip1, Grsf1, Gss, Gtf2i,
Gtpbp1, Guca2b, Gsr, H3-3A, Hacl2, Hao2, Hapstr1, Hdac11, Hdhd2, Heatr5b, Herc3, Hexb, Hibadh, Hibch, Hmgb1, Hmgb3, Hmx2, Hnf4g, Hnrnpab, Hnrnpf, Hnrnph2, Hnrnpk, Hnrnpm, Hook1, Hoxa10,
Hoxa4, Hoxb2, Hoxb7, Hoxc9, Hoxd10, Hoxd3, Hoxd4, Hoxd8, Hoxd9, Hpdl, Hs6st2, Hsd11b2, Hsf2bp, Hspa1l, Hspa9, Hspbp1, Hspd1, Hsph1, Hus1, Hyal2, Hykk, Iah1, Iars1, Iars2, Icmt,
Idh2, Ier3ip1, Ift122, Ift52, Ift57, Ift81, Igf1r, Igf2r, Igfbp7, Igip, Il13ra1, Il17d, Il5ra, Ildr1, Ilf2, Ilf3, Immt, Inava, Ints10, Ints14, Ipo7, Ipo8, Irak1bp1, Irx1, Irx2,
Irx3, Itch, Itfg1, Itgav, Itgb1, Itgb5, Itgb6, Itpr1, Itprid2, Ivns1abp, Iyd, Jagn1, Jkamp, Kbtbd11, Kcnc2, Kcne1, Kcnf1, Kcnj1, Kcnj15, Kcnj16, Kctd1, Kdelr1, Kdm1b, Kdm4a, Khdrbs1,
Khsrp, Kidins220, Kif12, Kif16b, Kif3b, Kiss1r, Kl, Klhdc1, Klhdc7a, Klhl32, Klhl7, Kpna4, Kpna6, Kremen1, Krt7, Krt80, Lactb2, Lad1, Lama5, Lamc2, Lamp2, Lamtor2, Lap3, Lbr, Ldha,
Ldhd, Dld, Ldlrad3, Leng8, Leprotl1, Letm1, Lgals3bp, Lgmn, Lgr4, Lhx1, Limd1, Lin7c, Lmbrd1, Lmbrd2, Lmcd1, Lmtk2, Lpar3, Lpgat1, Lrba, Lrp10, Lrp2, Lrp6, Lrpap1, Lrrc19, Lrrc52, Lrrc58,
Lrrc8b, Lrrc8d, Lrrk2, Lsm14b, Lsm4, Ly6g6d, Lypla1, Lyplal1, Lysmd4, Lzts3, M6pr, Macrod1, Macrod2, Malrd1, Man1a2, Manba, Map2k6, Map3k15, Map3k7cl, Gck, Map9, Mapk1, Mapk13, Mapkap1, Marchf6,
Marchf8, Marchf9, Marveld3, Mat2a, Mat2b, Mccc1, Mcoln3, Mcrip1, Mcur1, Mdh1, Mdh2, Med1, Med22, Meox1, Mep1a, Mesd, Metap2, Mettl9, Mfap3l, Mfhas1, Mfn2, Mfsd1, Mgam, Mgat3, Mgat4b,
Mgat5, Mgrn1, Mib1, Micos13, Micu1, Minpp1, Miox, Misp3, Mlec, Mlph, Mmachc, Mmadhc, Mmgt1, Mmut, Mob1b, Mgat1, Mogat1, Mgat2, Mpp7, Mpped2, Mpv17l, Mrpl17, Mrpl20, Mrpl3, Mrpl50, Mrps26,
Msi2, Mtch1, Psap, Mtfp1, Mtfr1, Mtor, Mtpn, Mtr, Mtrex, Mtx3, Myh7b, Mylk3, Myo15b, Myo1d, Myo5b, Myo7b, Myom2, Naa40, Naa50, Nabp1, Naga, Naglu, Nap1l1, Napsa, Natd1, Nceh1,
Nckap1, Ncoa7, Ndel1, Ndfip1, Ndfip2, Ndrg1, Ndrg3, Ndufab1, Ndufb5, Ndufb8, Ndufb9, Ndufs1, Ndufs2, Ndufv1, Nectin3, Neo1, Neurl1a, Nf2, Nfs1, Nherf1, Nherf4, Nhlrc3, Nhsl2, Nipa1, Nipa2,
Nipal3, Nme5, Nnt, Nol11, Nono, Nopchap1, Npepps, Nphp1, Nphs1, Nphs2, Nqo1, Nr1d2, Nrtn, Nrxn2, Nsmce4a, Nt5c2, Nt5c3, Ntn1, Ntn4, Nucb1, Nucleolin, Nudt19, Nudt4, Nup50, Nus1,
Nutf2, Nxph3, Nxt2, Oard1, Oaz2, Ociad1, Odc1, Ogdh, Olfm3, Olfm4, Opa1, Opa3, Ormdl1, Osbpl2, Osbpl9, Otub1, Ovol1, Ovol2, Oxct1, Oxgr1, P2rx5, P3h2, P4ha1, Pacrg, Pacsin2,
Pafah1b2, Pak2, Palm, Pank1, Papss1, Papss2, Paqr5, Pard6b, Parg, Patj, Pawr, Pax2, Pax8, Pbxip1, Pcbp1, Pcca, Pccb, Pcdhb14, Pcyox1, Pde1a, Pde6a, Pdgfc, Pdhb, Pdik1l, Pdlim5,
Pdpk1, Pdxk, Pdzk1, Pdzk1ip1, Pdzrn3, Pebp1, Peds1, Pepd, Per3, Pex7, Pgap6, Ggt1, Pgk1, Pgpep1, Phkb, Phldb2, Phlpp2, Pi4ka, Picalm, Piezo1, Pigq, Pigt, Pik3ca, Pink1, Pip4k2c,
Pkhd1, Pkp3, Pkp4, Plaa, Plek2, Plekhb2, Plekhf2, Pllp, Pln, Plpbp, Plpp2, Pls1, Plscr2, Pnpla8, Podxl, Polr2b, Pou6f1, Ppa2, Ppat, Ppif, Ppip5k1, Ppm1h, Ppm1l, Ppp1ca, Ppp1r21,
Ppp2ca, Ppp2cb, Ppp6r1, Ppp6r3, Ppt1, Ppt2, Prag1, Prdx1, Prdx3, Prdx5, Prepl, Prkaa2, Prkcd, Prkcsh, Prkcz, Pkd2, Prom2, Prr35, Prr5, Prrc2c, Prrg4, Prss8, Prune1, Psen1, Psmb5,
Psmd13, Psmd3, Psme4, Ptbp1, Ptdss1, Ptdss2, Ptgfr, Ptgr2, Pth1r, Ptpn13, Ptpra, Ptpro, Pttg1ip, Pum2, Tns1, Rab11fip3, Rab11fip4, Rab11fip5, Rab14, Rab1a, Rab1b, Rab21, Rab2a, Rab38, Rab3il1,
Rab3ip, Rab40b, Rab5c, Rab6a, Rab7, Rab8a, Rad21, Radx, Ralgapb, Ramac, Ramp3, Ranbp1, Rapgef3, Rb1cc1, Rbbp4, Rbbp7, Rbm3, Rbm47, Rbpms2, Rbsn, Rcan3, Rce1, Rdh10, Rdh16, REN,
Reps2, Rer1, Rere, Rergl, Rest, Retreg1, Retreg2, Retreg3, Retsat, Rfk, Rhbdd1, Rhbdf1, Rhbg, Rhcg, Rheb, Rhoa, Rhpn1, Ripor1, RNASET2, Rnf115, Rnf14, Rnf145, Rnf149, Rnf183, Rnf212b,
Rnf227, Rnf44, Rnf5, Rnf6, Rnf7, Rpn1, Rpn2, Rps6ka6, Rragd, Rras2, Rrm2b, Rrp7a, Rtcb, S100g, Sall3, Samd4b, Samd9l, Samm50, Satb2, Sbk1, Scamp2, Scn4b, Scnn1b, Scnn1g, Sdf4,
Sdha, Sec11a, Sec14l1, Sec14l3, Sec62, Seh1l, Selenof, Selenot, Sema3c, Sema3g, Serbp1, Sesn3, Sestd1, Setd3, Aig1, Sf3b6, Sfpq, Sft2d2, Sfxn2, Sgms2, Spp1, Sgsm2, Sh3d19, Sh3gl2, Sh3tc1,
Sh3tc2, Sh3yl1, Shd, Shroom4, Sipa1l1, Six4, Skap2, Skp1, Slc10a2, Slc12a3, Slc13a1, Slc16a13, Slc16a14, Slc16a4, Slc16a5, Slc16a9, Slc17a1, Slc18a1, Slc19a1, Slc19a3, Slc1a1, Slc22a13, Slc22a2, Slc22a4, Slc22a6,
Slc22a8, Slc25a11, Slc25a30, Slc25a46, Slc25a48, Slc25a5, Slc26a4, Slc28a1, Slc29a3, Slc2a12, Slc2a5, Slc30a2, Slc30a7, Slc31a1, Slc34a1, Slc34a3, Slc35a1, Slc35a3, Slc35e1, Slc35e3, Slc35e4, Slc35f2, Slc35f5, Slc38a10, Slc39a11,
Slc39a3, Slc39a5, Slc3a1, Slc43a2, Slc44a4, Slc46a1, Slc48a1, Slc4a4, Slc4a9, Slc51a, Slc51b, Slc52a2, Slc52a3, Slc5a1, Slc5a11, Slc5a12, Slc5a2, Slc5a8, Slc5a9, Slc67a1, Slc67a2, Slc6a15, Slc6a18, Slc6a19, Slc6a20b,
Slc6a8, Slc71a2, Slc72a1, Slc7a13, Slc7a8, Slc7a9, Slc9a2, Slc9a3, Slc9a6, Slc9a8, Slc9d1, Slco3a1, Slco4c1, Slit2, Slmap, Sltm, Smcp, Smim24, Smim30, Smim5, Smim7, Smim8, Smpd1, Smpdl3a, Smtnl2,
Smu1, Snap23, Snap29, Snn, Snrnp70, Snrpb, Snw1, Snx1, Snx12, Snx18, Snx19, Snx27, Snx6, Snx7, Snx9, Soat1, Sod3, Spag9, Spcs1, Spdl1, Spink1, Spink8, Spint1, Spint2, Spmip3,
Spns3, Spsb4, Sptlc1, Sptlc2, Sptlc3, Spty2d1, Src, Srd5a3, Add1, Sri, Srpra, Srsf3, Ssbp2, St6galnac2, St8sia1, St8sia6, Stard7, Steap2, Rp2, Stk32b, Stk36, Stx7, Sucla2, Sufu, Sugct,
Sumf1, Sumo2, Sun3, Susd3, Susd6, Suz12, Svopl, Syap1, Syngr2, Sypl1, Sypl2, Syt14, Tacc2, Tacstd2, Taf6l, Tanc2, Tax1bp3, Tbc1d1, Tbc1d10a, Tbc1d10b, Tbc1d13, Tbc1d14, Tbc1d16, Tchh, Tcn2,
Tdrp, Tef, Tex264, Tfam, Tfcp2l1, Tgfbr1, Tgm2, Them6, Thoc5, Timm17a, Timm29, Timp3, Tinag, Tiparp, Tldc2, Tln2, Tm2d1, Tm7sf3, Tm9sf2, Tm9sf3, Tmbim4, Tmbim6, Tmco1, Tmed10, Tmed2,
Tmed4, Tmed6, Tmed7, Tmem106b, Tmem108, Tmem109, Tmem115, Tmem116, Tmem127, Tmem139, Tmem150c, Tmem168, Tmem171, Tmem174, Tmem178, Tmem19, Tmem213, Tmem229a, Tmem231, Tmem237, Tmem248, Tmem33, Tmem51, Tmem52b, Tmem59,
Tmem61, Tmem64, Tmem72, Tmem87a, Tmem9b, Tmigd1, Tmppe, Tmprss2, Tmx1, Tmx2, Tnfrsf21, Tnfsf15, Tnpo1, Tollip, Tom1l2, Tomm20, Tomm70a, Tor1aip1, TP53BP2, Tpd52, Tpi1, Tpmt, Tprn, Trappc4, Trappc6b,
Trappc9, Treh, Trim13, Trim44, Trim63, Trio, Triqk, Trpc1, Trpm6, Trpv4, Trpv5, Tsn, Tspan14, Tspan5, Ttc22, Ttll10, Tufm, Tvp23b, Txnl1, Txnrd1, Uba1, Ubald2, Ubap2l, Ube2w, Ube3d,
Ubiad1, Ubqln1, Ubr7, Ubxn10, Uck1, Ufm1, Ugp2, Ugt3a1, Uhmk1, Umad1, Unc119b, Unc50, Uqcrc1, Uqcrc2, Urgcp, Ush1c, Usp1, Usp2, Usp20, Usp5, Usp8, Uxs1, Vangl1, Vapa, Vcp,
Vdac1, Vdac2, Vdr, Veph1, Vil1, Vill, Virma, Vldlr, Vma21, Vps29, Vps35, Vps35l, Vps4b, Vps8, Vta1, Vti1a, Vwa2, Wdfy3, Wdr36, Wdr72, Wdr83os, Wfdc2, Whrn, Wls, Wnk1,
Wnk4, Wsb2, Wscd2, Wwc2, Wwp1, Xpc, Xpnpep1, Xpnpep2, Xpr1, Yipf3, Yipf4, Yipf5, Yipf6, Yme1l1, Ywhae, Ywhaz, Zbed3, Zc3h12c, Zc3h7b, Zdhhc23, Zdhhc5, Zdhhc6, Zdhhc7, Zdhhc9, Zfp106,
Zfp24, Zfp503, Zfp704, Zfp706, Zfr, Zfyve9, Zgpat, Zhx2, Zmpste24, Zmynd12, Znrf2, Zswim5

Gene set: GSE210655 1 V 5 CISPLATIN MOUSE
Study: GSE210655
